# CPC013 SKB 24H-BRD-K33164466-10.0

Organism: Homo sapiens
Source: Enrichr library LINCS L1000 Chem Pert
Set type: genes differentially expressed after treatment with a drug or compound
Resource: https://clue.io/

Up-regulated or higher (24):
- AIMP2 (aminoacyl tRNA synthetase complex interacting multifunctional protein 2)
- AKIRIN2-AS1
- AKR1A1 (aldo-keto reductase family 1 member A1)
- ALDOB (aldolase, fructose-bisphosphate B)
- AP3D1 (adaptor related protein complex 3 subunit delta 1)
- BABAM2 (BRISC and BRCA1 A complex member 2)
- CHST3 (carbohydrate sulfotransferase 3)
- CSPG4 (chondroitin sulfate proteoglycan 4)
- EIF2S2 (eukaryotic translation initiation factor 2 subunit beta)
- ETHE1 (ETHE1 persulfide dioxygenase)
- IKBKB (inhibitor of nuclear factor kappa B kinase subunit beta)
- IKBKE (inhibitor of nuclear factor kappa B kinase subunit epsilon)
- ITGB3 (integrin subunit beta 3)
- LAGE3 (L antigen family member 3)
- LIMCH1 (LIM and calponin homology domains 1)
- MMP1 (matrix metallopeptidase 1)
- NR2F6 (nuclear receptor subfamily 2 group F member 6)
- OLFML2B (olfactomedin like 2B)
- PMPCA (peptidase, mitochondrial processing subunit alpha)
- PNLIPRP2 (pancreatic lipase related protein 2 (gene/pseudogene))
- PRY (PTPN13 like Y-linked)
- ST3GAL6 (ST3 beta-galactoside alpha-2,3-sialyltransferase 6)
- YJU2 (YJU2 splicing factor homolog)
- ZC2HC1C (zinc finger C2HC-type containing 1C)

Down-regulated or lower (48):
ADK, AGER, AK2, BLTP1, BNIP3, BRD3OS, CAPG, CLN5, CMAS, COLGALT2, CTTN, DBH, DCAF11, DDX28, DTNA, ENDOU, FAM131B, GJB3, HAVCR1, HMOX1, HTR2C, HTR5A, HUS1, INF2, IRF5,
ITCH, KARS1, KAT8, KCNMA1, KRT31, LAMB4, MLEC, MPZL1, NPR2, NR0B1, NR0B2, NR2E3, NR3C1, PHKA1, PPFIBP2, PPIA, PPP2R5B, TAF4, TEAD3, YRDC, ZNF329, ZNF821, ZNF83
